# GSE109140 2 V 1 VALPROIC ACID HUMAN

Organism: Homo sapiens
Source: Enrichr library RummaGEO DrugPerturbations 2025
Set type: genes differentially expressed after treatment with a drug or compound
Resource: https://rummageo.com/

Up-regulated or higher (643):
A4GALT ABCB9 ABLIM2 ABLIM3 ACHE ADAM19 ADAMTS7 ADD2 ADGRA2 ADGRB2 ADGRL1 ADORA2A AFAP1 AFAP1L1 AGAP2 AK7 AKT3 AMOT AMOTL1 ANKRD13B ANKRD29 ANKRD34B ANKRD6 AP1S3 APBB1
APH1B APLP1 APOL4 AQP6 AQP7 ARAP3 ARC ARID3C ARL3 ARRDC4 ART5 ASIC1 ASMTL ATG9B ATP1A3 ATP1B2 ATP2B3 ATP6V0A4 ATP8B3 ATRNL1 AVPR1B B3GNT7 B4GALNT3 BAIAP3 BBS9
BCAS1 BCAS4 BDH2 BDKRB2 BEX5 BHMT BIN1 BMERB1 BMP6 BMP8A BMP8B BRSK1 BSPRY BTG2 BTG3 BTN2A2 C12orf75 C1QL1 CA14 CA4 CA7 CACNA1G CACNA1H CACNB1 CACNB3
CALCOCO1 CALM1 CAMKV CARMIL1 CARMIL3 CAVIN1 CBX7 CCDC110 CCDC136 CCDC177 CCDC28B CCDC89 CCDC92B CCND3 CCNE1 CD274 CD82 CD83 CDC42BPG CDC42EP3 CDC42EP5 CDH24 CDK5R2 CDO1 CDR2L
CDYL2 CEACAM21 CFAP57 CFAP77 CFAP99 CGN CHD6 CHEK2 CHRM4 CHRND CHST6 CIB2 CILP2 CIMIP5 CLCN1 CLDN19 CLDN6 CNIH2 CNNM4 COL6A1 COL6A2 COL8A2 COMP CORO1A CORO6
CRABP2 CREG2 CRIP2 CRIP3 CRISPLD2 CRYM CSDC2 CSPG4 CSPG5 CSRP2 CYFIP2 CYP26B1 CYP4F22 CYS1 DACT3 DEGS2 DENND2C DEPTOR DGKA DIRAS1 DISP2 DLGAP3 DLL4 DLX3 DNAAF3
DNAJB5 DNM1 DNMT3B DOC2A DOK1 DOK7 DPF3 DPYSL4 DPYSL5 DRC12 DSEL DTX4 DUSP15 DYDC2 DZANK1 EEF1A2 EFHC1 EFHD1 EFNA3 EFNB1 EFNB2 EFNB3 EFR3B EGFL7 EGR4
EHD2 EIF4E3 ELL3 ELOVL3 ELOVL4 ELOVL5 EMID1 EMILIN3 EML1 EPB41L1 EPHB2 EPHB3 EPOR EXOC3L1 F2R FAM131C FAM167A FAM171A2 FAM78A FAM89A FBLN5 FBXL16 FBXL2 FGF20 FIBCD1
FIGNL2 FKBP7 FMNL1 FOLR2 FSCN1 FSD1 FYN FZD1 FZD2 FZD7 FZD8 FZR1 GABBR1 GABRB1 GAL3ST4 GALNT17 GALNT18 GALNT6 GAREM2 GAS2L1 GCA GCGR GCNT1 GDF11 GDPD1
GFPT2 GFRA3 GIPR GJB2 GJD3 GLB1L2 GLIPR2 GM2A GNAO1 GNG12 GNG7 GPC1 GPC2 GPR137B GPR153 GPR155 GPR173 GPR3 GPRC5B GPRIN1 GPSM1 GRAMD1C GRAMD2A GRID2IP GRIN3B
GSTM2 GUCA2B H1-0 H1-10 HAP1 HCN2 HELZ2 HEPHL1 HERC5 HIF3A HIP1 HIP1R HLA-B HLA-DMB HOXD13 HPCAL4 HRH3 HS3ST6 HSPA12A HSPA1B HVCN1 ICAM2 IFI27L2 IFI6 IGDCC4
IGFBP3 IGFBP4 IGSF3 IGSF8 IL10RA IL17RD IL1R2 IL21R INPP5J IRF8 ITGA2B ITGA3 ITGA7 ITIH5 JAG2 JAM3 JCAD JPH4 KANK3 KBTBD11 KCNC1 KCNH2 KCNH3 KCNMB4 KCNN1
KCNS3 KCTD17 KIAA0040 KIAA0513 KIAA1549L KIF17 KIF21B KIF3C KIF5C KLC3 KLF10 KNDC1 L3MBTL3 LAMC3 LHX2 LINGO1 LIPG LMCD1 LMTK3 LMX1B LOXL1 LOXL3 LRFN1 LRP12 LRP2
LRRC31 LRRC75A LTBP4 LYPD3 MAFA MAN1C1 MAP4K2 MAPK11 MAPRE3 MAPT MBOAT2 MCAM MDFI MEIS3 METAP1 MFAP2 MFGE8 MFSD2A MICB MITF MPP2 MPPED1 MSANTD3-TMEFF1 MSMO1 MTMR6
MVK MYB MYO7B N4BP3 NACAD NAP1L2 NAP1L3 NCAM1 NCAN NDRG4 NECAB1 NEURL1B NFATC1 NFS1 NIPAL3 NKD2 NOD2 NOTCH2 NOTCH3 NPAS1 NRARP NRGN NRIP3 NUTM2F NXPE3
NXPH3 NXPH4 NYAP1 NYNRIN OASL OBSCN ODAD3 OLFM2 OLFML2A OSBPL5 OTUD7A OTULINL PAG1 PAIP2B PALLD PALM2AKAP2 PCDH1 PCDHB7 PCP4L1 PCYOX1L PDE4C PDE4DIP PDE5A PDE6D PDHX
PDLIM4 PDZD4 PDZD7 PEAR1 PELI2 PGCKA1 PGLYRP2 PHF21B PHOSPHO1 PHYHIP PIANP PIK3IP1 PIP5KL1 PLA2G3 PLAC1 PLPPR2 PMEL PNMA2 POGLUT2 POU4F1 PPARD PPM1E PPM1J PPP1R16B PPP1R1B
PPP1R9B PPP2R5B PREX1 PRKAR2B PRKCH PROCR PRODH PRR29 PRR33 PRRT2 PSTPIP2 PTAFR PTGES QPCT RAB26 RAB29 RAB31 RAB39B RAB3A RAB3D RADX RAET1G RAI2 RALGPS1 RAPGEF3
RARG RASA4 RASA4B RASD2 RASSF2 RBM11 RBMS2 RBPMS2 REEP1 REEP2 RFLNB RFX2 RGS17 RGS9BP RHOBTB2 RHOV RHPN1 RIMBP3C RIMKLB RIMS3 RND2 RNF150 RNF157 RNF39 RNFT2
ROBO3 RRAGD RTBDN RTL5 RTN2 RTN4R RUNDC3A RUNX3 S1PR2 S1PR5 SALL4 SAMD11 SAMHD1 SATB1 SBK1 SBK2 SCPEP1 SDC3 SEC14L5 SELL SEMA4D SEPTIN3 SEPTIN4 SEPTIN6 SESN3
SETD7 SFMBT2 SGCB SH2D3A SH2D3C SH3BP5 SHISA4 SIGLEC1 SIPA1L2 SLC17A7 SLC22A17 SLC25A47 SLC30A3 SLC35E4 SLC35F3 SLC37A1 SLC41A1 SLC44A2 SLC45A3 SLC48A1 SLC66A3 SLC7A7 SLC9A5 SMARCD3 SMIM10L2B
SMIM29 SMPDL3B SMTNL2 SNAI1 SNAI3 SNCB SNCG SNPH SNTA1 SOX8 SP6 SP8 SPATA6 SPEG SPMIP8 SPNS2 SPTB SRGAP2 SRL SRRM3 SSTR2 ST3GAL5 STARD8 STON1 STX11
STXBP1 SUSD3 SYNGR1 SYNPO SYP SYT12 SYT17 SYT5 SYT7 TAC4 TAL1 TANC2 TBC1D1 TBXA2R TC2N TCEAL7 TCF23 TCF7L1 TCN2 TDRKH THEMIS2 TLCD3B TLE2 TLL2 TMCC2
TMEM145 TMEM151A TMEM151B TMEM158 TMEM169 TMEM200A TMEM25 TMEM54 TMEM59L TMEM63C TMEM74 TMEM92 TMOD2 TNFSF9 TNIK TNNC2 TNNI3 TNNT1 TPBG TPPP TPPP3 TRANK1 TRIM3 TRIM7 TRO
TRPV4 TSPAN15 TSPAN2 TTC39A TTLL6 TTYH2 TUB TUBA4A TUBA4B TUBB2B TUBB4A TXNIP UBE2E2 UBL4A UBXN10 UCP1 ULBP2 ULBP3 UNC13A UNC5A USH1G VANGL2 VASH1 VCL VDR
VGLL2 VIPR1 VSIR VWA5A WDR31 WFDC2 WIPF3 WNT1 WNT10B WNT11 WNT9B WSCD1 XYLT1 ZDHHC11B ZFYVE28 ZNF385A ZNF395 ZSWIM4

Down-regulated or lower (341):
AATF, ACOT2, ACOX1, ADI1, AFG3L2, AIFM2, AK4, AKAP1, AKAP8, AKR1B10, AKR1C1, AKR1C2, AKT1S1, ALDH16A1, ALG5, ALYREF, ANG, ANKRD44, ANKRD65, ANP32B, AOPEP, APOL6, ARHGEF11, ARHGEF16, ARID1B,
ARMC5, ARSD, ASGR2, ASPSCR1, ATAT1, ATF5, ATP2A2, ATP6V0A2, AVEN, BDH1, BEND3, BHLHA15, BID, BMP4, BRD1, BRD2, BRPF3, C2CD2, C4BPB, C8orf82, CADPS2, CAMK2N1, CANX, CAPN1, CAPN15,
CC2D2A, CCDC12, CCT5, CDK12, CEMIP, CENPV, CERS2, CFLAR, CHURC1-FNTB, CLUH, CNPPD1, COBLL1, COX20, CPNE2, CPSF7, CSDE1, CTBP1, CTDSPL, CTSL, CUL1, CX3CL1, CYP27A1, CYP3A7-CYP3A51P, DAZAP1, DCTD,
DDX17, DDX54, DERL2, DHRS3, DHX37, DIS3L, DKC1, DNAJB12, DNAJB9, DNAJC11, DNAJC3, DNAJC7, DPEP3, DPP3, DSC3, DUSP3, DUSP9, DVL3, ECPAS, EFNA1, EIF3B, EIF4A1, EIF4B, EIF4G1, EIF4G2,
EMC1, EPC1, EPC2, EPS8L2, ERBB2, ERBB3, ERMAP, ETV4, FAIM, FAM120A, FCGBP, FIZ1, FST, FTL, FUCA2, GFI1, GLUL, GPER1, GTF2I, GTF2IRD2B, GTF3C2, GTF3C6, GTPBP6, HCFC1, HDGF,
HIRA, HNRNPA3, HNRNPF, HNRNPL, HNRNPM, HNRNPUL1, HSP90B1, HSPA5, HSPA9, IBA57, IGF2BP1, IKBKG, IL6R, ILF3, IMMT, INTS10, IRF2BP2, IRF2BPL, IRF9, ITGB5, ITIH2, ITPRIPL2, JADE2, KANSL1, KAT2A,
KAT5, KAT6B, KCTD15, KEAP1, KLF6, KLHL14, KMT5B, KPNB1, LANCL2, LRFN4, LRRC41, LTAP1, LTBP3, LTBR, LUC7L2, LZTS2, MANF, MAOB, MAP3K11, MAPK13, MAZ, MEPCE, MFSD11, MIDN, MIURF,
MLLT6, MOCOS, MPDU1, MRPL45, MRPS18B, MSL1, MTHFD1L, MTMR4, MTSS2, MVB12B, MYD88, MYO10, NCR3LG1, NELFCD, NFIX, NFKB1, NFYC, NOP14, NR1D2, NR1H4, NR2F6, NRDE2, NSMAF, NUPR1, OGFOD3,
ORM1, ORM2, PARD3, PARP4, PARVA, PATZ1, PBX2, PCBD2, PDCL3, PDIA4, PER2, PIGW, PITPNM2, PLPP3, PLPP5, PMF1-BGLAP, POGK, POGLUT1, POLR3E, POM121, POM121C, PPP1R14B, PRDM11, PRKAB2, PRPSAP1,
PTTG1IP, PUF60, PUS10, PVR, PYGL, QRICH1, RAB43, RAN, RBMX, RCC1L, REPIN1, RFFL, RGN, RNASEH1, RPL7L1, RPRD2, RPS6KA4, RSL1D1, SCO2, SDF2L1, SEPHS1, SERP1, SERPINC1, SET, SF3B3,
SFXN4, SH3D19, SHMT2, SLC17A2, SLC1A5, SLC22A3, SLC26A1, SLC35B1, SLC38A5, SLC39A14, SLC47A1, SLC51B, SLC6A11, SLC6A12, SLC6A9, SLC9B2, SMARCB1, SNORC, SNTB1, SOCS6, SPAG7, SPATS2L, SPHK1, SPON2, SRSF4,
SSRP1, ST20-MTHFS, STEAP3, STRN4, SUPV3L1, SUSD1, TAGLN, TCEA3, TCF25, TEAD2, TGFBRAP1, TIMCC, TMED1, TMEM184A, TMEM39A, TMEM50B, TMEM87A, TOR4A, TRAM2, TRIB3, TRIM47, TRIM8, TRMO, TTC17, TXNDC15,
TXNRD2, U2AF1, U2AF2, UBE2J1, UBTF, UBXN6, UBXN8, UCKL1, UFC1, USF2, USP22, UTP14A, VARS1, VARS2, VRK2, VSIG10, WASHC2A, WASHC2C, WDR74, WDR81, WFIKKN1, XPOT, ZBED1, ZBED3, ZBTB2,
ZC3H4, ZCCHC3, ZFY, ZHX2, ZMYND11, ZMYND8, ZNF282, ZNF428, ZNF444, ZNF689, ZNF69, ZNF710, ZNF740, ZNF783, ZNF787, ZSCAN25

Study: GSE109140
